# hesperetin-6750

Organism: Homo sapiens
Source: Harmonizome dataset CMAP Signatures of Differentially Expressed Genes for Small Molecules
Set type: small molecule perturbation
Association: gene-small molecule associations by differential expression of gene following small molecule perturbation
Measurement: gene expression by microarray

Increased expression (99):
A1CF, ABCG1, ACAP1, ADAM11, ADAM22, ADAMTS5, ALOX5, APOE, AURKA, BAAT, BAZ2A, BTG2, CACYBP, CAMK2B, CDC42, CEL, CFAP410, CFP, CHN2, CHRNA10, CIZ1, CMKLR2, CPN2, CR1, DCTN1,
DDO, DHRS7, DNAI2, DNPH1, EDN3, EDNRB, EEF1D, EREG, ESR1, F5, F7, FAM131B, FEZF2, FGFR1, FOXP3, FRK, FUT6, GPR85, GPR88, GRIK1, GRSF1, GUK1, IL19, IL21R, KCNAB1,
KCNAB3, KCND3, KLHL22, KRT32, LAMP1, LILRA1, LRP3, LY75, LYZ, MPPE1, MRPL41, NIPSNAP3B, NOL10, NR0B1, NT5M, OMD, OR7E47P, PART1, PARVA, PCDHGB6, PDCD2, PDE4DIP, PIK3C3, PRB1, PRKCB,
PRO2964, RHO, ROS1, RPL14, RPL38, RPLP2, RPS11, RS1, RUNX1, S100A13, SARM1, SDHD, SELENOP, SELPLG, SIGLEC9, SLC16A3, SLC25A21, SLC3A1, SMAD4, ST3GAL4, TNFSF4, ZNF408, ZNF783, ZNRF4

Decreased expression (100):
ABHD17B ANKFY1 ANXA2P1 ATAD5 ATP1A3 B3GNT2 CABYR CBL CBX4 CDK6 CENPO CHM CHRNB1 DDA1 DGCR11 EIF2S3 ERAP2 ERCC4 EXOC5 FBXL7 FBXW7 FKBP5 FNTB GABPA GALK1
GATC GDAP1 GMPR GNL1 GTF2A1 GTF2I H1-0 H1-4 H2BC12L H3C3 HDAC9 HDHD3 HELZ HERC3 HMGB3P1 HOOK1 HP1BP3 IFI6 IPO8 KCNN4 KIAA0319L KLF3 KLF7 KRT31 LIME1
LSM7 LYPLA2P1 MAGEH1 MAP3K2 MBTD1 MBTPS2 MFHAS1 MTA2 MXD3 NAG18 NBEAL2 NCS1 NMD3 NT5E NUPR1 OTUB2 PAK6 PARM1 PCYOX1 PDE12 PFDN6 PHC1 PIK3R2 POLR1F POMT2
PRF1 PSMC3 PTGS2 RGS17 RHOBTB2 SAMD9 SARS2 SCIN SCYL2 SENP2 SLC20A2 SMAD5 STK16 TAF13 TEP1 TTPAL TXLNG ULBP2 WARS2 WDR4 ZFHX3 ZNF227 ZNF324 ZNF480 ZNF675
